Gene set: CPC013 VCAP 24H-s1367-10.0
Species: Homo sapiens
Database: Enrichr library LINCS L1000 Chem Pert
Set type: genes differentially expressed after treatment with a drug or compound
Resource: https://clue.io/

Up-regulated or higher (119):
- ABCA5 (ATP binding cassette subfamily A member 5)
- ABCA6 (ATP binding cassette subfamily A member 6)
- ABCF3 (ATP binding cassette subfamily F member 3)
- ACO2 (aconitase 2)
- ACTB (actin beta)
- ADAM28 (ADAM metallopeptidase domain 28)
- ADAMTS7 (ADAM metallopeptidase with thrombospondin type 1 motif 7)
- ADCYAP1 (adenylate cyclase activating polypeptide 1)
- AEN (apoptosis enhancing nuclease)
- AGRN (agrin)
- AKT1 (AKT serine/threonine kinase 1)
- ALDH1A3 (aldehyde dehydrogenase 1 family member A3)
- ALDH6A1 (aldehyde dehydrogenase 6 family member A1)
- ALDOB (aldolase, fructose-bisphosphate B)
- ALPK3 (alpha kinase 3)
- ANKRA2 (ankyrin repeat family A member 2)
- ANKRD12 (ankyrin repeat domain 12)
- APOA1 (apolipoprotein A1)
- APOE (apolipoprotein E)
- ARIH1 (ariadne RBR E3 ubiquitin protein ligase 1)
- ARL4C (ARF like GTPase 4C)
- ARPP19 (cAMP regulated phosphoprotein 19)
- ASPH (aspartate beta-hydroxylase)
- AZI2 (5-azacytidine induced 2)
- B4GALT6 (beta-1,4-galactosyltransferase 6)
- B9D2 (B9 domain containing 2)
- BABAM2 (BRISC and BRCA1 A complex member 2)
- BAIAP2 (BAR/IMD domain containing adaptor protein 2)
- BCKDK (branched chain keto acid dehydrogenase kinase)
- BCL10 (BCL10 immune signaling adaptor)
- BLK (BLK proto-oncogene, Src family tyrosine kinase)
- BTBD7 (BTB domain containing 7)
- C2orf72 (chromosome 2 open reading frame 72)
- CA5BP1 (carbonic anhydrase 5B pseudogene 1)
- CA6 (carbonic anhydrase 6)
- CACTIN (cactin, spliceosome C complex subunit)
- CALHM2 (calcium homeostasis modulator family member 2)
- CALM2 (calmodulin 2)
- CALY (calcyon neuron specific vesicular protein)
- CAMK2B (calcium/calmodulin dependent protein kinase II beta)
- CASKIN2 (CASK interacting protein 2)
- CASP6 (caspase 6)
- CASQ2 (calsequestrin 2)
- CBX3 (chromobox 3)
- CCDC144A (coiled-coil domain containing 144A)
- CD55 (CD55 molecule (Cromer blood group))
- CD81 (CD81 molecule)
- CD84 (CD84 molecule)
- CDKN2A (cyclin dependent kinase inhibitor 2A)
- CDKN2D (cyclin dependent kinase inhibitor 2D)
- CELSR3 (cadherin EGF LAG seven-pass G-type receptor 3)
- CHRNA4 (cholinergic receptor nicotinic alpha 4 subunit)
- CLASP2 (cytoplasmic linker associated protein 2)
- CLN3 (CLN3 lysosomal/endosomal transmembrane protein, battenin)
- COL4A3 (collagen type IV alpha 3 chain)
- CPSF6 (cleavage and polyadenylation specific factor 6)
- CRB1 (crumbs cell polarity complex component 1)
- CST5 (cystatin D)
- CTNNA1 (catenin alpha 1)
- CXCR1 (C-X-C motif chemokine receptor 1)
- CYP2A7 (cytochrome P450 family 2 subfamily A member 7)
- DAG1 (dystroglycan 1)
- DCAF16 (DDB1 and CUL4 associated factor 16)
- DNAJB5 (DnaJ heat shock protein family (Hsp40) member B5)
- DTNA (dystrobrevin alpha)
- DUSP7 (dual specificity phosphatase 7)
- DYNC1LI2 (dynein cytoplasmic 1 light intermediate chain 2)
- EDEM3 (ER degradation enhancing alpha-mannosidase like protein 3)
- ELP4 (elongator acetyltransferase complex subunit 4)
- EP300 (EP300 lysine acetyltransferase)
- ETHE1 (ETHE1 persulfide dioxygenase)
- EXT2 (exostosin glycosyltransferase 2)
- F13B (coagulation factor XIII B chain)
- FAM114A2 (family with sequence similarity 114 member A2)
- FAM120A (family with sequence similarity 120 member A)
- FASTKD3 (FASTK mitochondrial RNA regulator 3)
- FKBP1A (FKBP prolyl isomerase 1A)
- FRS2 (fibroblast growth factor receptor substrate 2)
- GNAS (GNAS complex locus)
- GNRHR (gonadotropin releasing hormone receptor)
- GOLGA2 (golgin A2)
- GPER1 (G protein-coupled estrogen receptor 1)
- GSDME (gasdermin E)
- GTF2E2 (general transcription factor IIE subunit 2)
- GTF2F2 (general transcription factor IIF subunit 2)
- GUF1 (GTP binding elongation factor GUF1)
- HABP4 (hyaluronan binding protein 4)
- HAVCR1 (hepatitis A virus cellular receptor 1)
- HECA (HECA ribonucleoprotein granule regulator)
- HEMK1 (HemK methyltransferase 1, mitochondrial release factors N(5)-glutamine)
- HTRA2 (HtrA serine peptidase 2)
- ICAM2 (intercellular adhesion molecule 2)
- IGFBP1 (insulin like growth factor binding protein 1)
- IQGAP1 (IQ motif containing GTPase activating protein 1)
- ITSN1 (intersectin 1)
- KAZN (kazrin, periplakin interacting protein)
- KRT84 (keratin 84)
- MACF1 (microtubule actin crosslinking factor 1)
- MALT1 (MALT1 paracaspase)
- METTL4 (methyltransferase 4, N6-adenosine)
- MLLT11 (MLLT11 transcription factor 7 cofactor)
- NOC2L (NOC2 like nucleolar associated transcriptional repressor)
- NOL3 (nucleolar protein 3)
- NUDCD3 (NudC domain containing 3)
- OR10J1 (olfactory receptor family 10 subfamily J member 1)
- PIGB (phosphatidylinositol glycan anchor biosynthesis class B)
- PKP3 (plakophilin 3)
- PLS1 (plastin 1)
- PPARG (peroxisome proliferator activated receptor gamma)
- PSMC6 (proteasome 26S subunit, ATPase 6)
- RPAP1 (RNA polymerase II associated protein 1)
- SASH3 (SAM and SH3 domain containing 3)
- SCP2 (sterol carrier protein 2)
- STK10 (serine/threonine kinase 10)
- TCEA2 (transcription elongation factor A2)
- TP53 (tumor protein p53)
- TPI1 (triosephosphate isomerase 1)
- ZNF862 (zinc finger protein 862)
- ZSCAN2 (zinc finger and SCAN domain containing 2)

Down-regulated or lower (89):
TENT4A, IFFO1, ZPBP, ACTR5, ZNHIT2, GRK3, CASP1, GPR137, FGF14, NRG1, GPR153, LAPTM5, PIK3R3, RAB3GAP2, POU2F2, ANK2, ZNF79, BATF, L1TD1, ZSCAN12, ZSCAN16, OGDH, CCNP, IFNA14, ZNHIT6,
PRKCI, ITCH, CLK4, COCH, PSMG1, JADE2, ITGA2B, TIMM17B, IGFALS, TPD52L2, CDC14B, ZC2HC1C, KCNF1, IL1R1, LRP3, PDE4DIP, ITGB4, DSG2, ANXA2P3, INAVA, RRP1B, DAXX, COPZ1, MARF1, AOX1,
HLA-DRA, CDK16, BNIP3, GPATCH1, GPATCH3, ARHGAP35, KDM4A, ATP6V0A4, CDC42EP1, ZNF783, ABHD6, GABBR2, NPY4R, LAMB1, DICER1, CNIH1, LSR, SMNDC1, TRPM3, DNAJC9, TADA3, ZNHIT3, MYL9, ZNF586, NPR1,
CBFA2T2, ZYX, BAD, GFI1B, IGF2R, SYT1, CDKL5, PSME2, L1CAM, CEP57, MAB21L1, OXCT1, ARSD, ATP5MJ
